Gene list: Irreversible Accompanied Discordance Timing GSE130542 1
Species: Homo sapiens
Database: Enrichr library RNAseq Automatic GEO Signatures Human
Study: GSE130542
Set type: genes differentially expressed between conditions of a GEO RNA-seq study

Up-regulated or higher (250):
AADACL3, ABTB3, ACER2, ACO1, ACOXL, ACSL1, ADAMTS12, ADAMTS4, ADGRG5, ADGRL4, ADRA2B, AFF2, AGAP10P, AJAP1, AL031664.1, ALCAM, ALPG, AMD1, ANK1, ANKRD33B, AR, ARHGAP23, ARHGDIB, ASCC3, B4GALT4,
BNC1, C1orf116, C1QL2, CCBE1, CCDC172, CCDC80, CCDC91, CD109, CDC42EP2, CDH18, CGAS, CGNL1, CH25H, CHSY1, CMBL, CNKSR2, COBL, COL16A1, COL17A1, COL1A1, COL22A1, CTAGE9, CTNNA3, CTTNBP2, CXCL5,
CYB5B, CYP2B6, CYP51A1, DACH1, DCUN1D5, DES, DGKK, DOCK2, DPP4, ECEL1P1, ECEL1P2, ECSCR, EFR3A, EGFL6, EHBP1, EIF2AK4, ENTPD7, EPB41L4B, EPHA7, EPS8L2, ERRFI1, ERVMER34-1, FA2H, FAT1, FBXL18,
FBXL5, FKBP4, FLI1, FMN1, FOXB2, FZD7, GADD45G, GARIN1B, GCLM, GIPC2, GJA4, GPAT3, GPR180, GRIA4, GRIN2D, GTF2E1, HES3, HHIPL1, HMGA2, HMOX1, HPS3, HRH2, HSD11B2, HTR1B, HTR3A,
IDO1, IGSF8, IL1A, INHBA, INKA2, INSM1, IRX2, ITIH5, ITPRID1, KDM4A, KIAA1217, KLHDC7A, KLKB1, KREMEN2, KRT80, LAD1, LAMA4, LAMC2, LAMP5, LCTL, LGALS12, LHFPL6, LPCAT1, LPIN1, LPL,
LRRC55, MAPK13, ME1, MED14, MET, MLKL, MMP16, MMP9, MOB3C, MOCOS, MPP1, MRAP2, MSANTD4, MTMR6, MTSS2, MUC4, MYLIP, NAP1L3, NAV3, NCR3LG1, NECTIN1, NECTIN3, NID2, NPTX1, NPTX2,
NRG1, NRP1, NRROS, NUTM2G, NXPE3, OPA1, OTUD6B, PADI3, PARD3B, PCDH11X, PCDH18, PCSK9, PET117, PFKP, PIK3AP1, PIPOX, PKD2, PLAT, PLCL2, POSTN, PPP1R17, PPP4R4, PRDM14, PRKCQ, PROM1,
PROSER1, PTPRB, QSER1, RAB31, RAB42, RAB5IF, RABGAP1L, RAP1A, RASL11B, RDH11, RFLNB, RND3, RP11-1166P10.1, RP11-140L24.4, RP11-20I23.1, RP11-673C5.1, RP11-887P2.3, RSPRY1, RTN4RL2, SACS, SALL1, SAMHD1, SCARB1, SCN4B, SEMG1,
SFMBT2, SGMS2, SHISA3, SIRT1, SLC16A10, SLC17A9, SLC24A2, SLC25A44, SLC39A14, SLC43A3, SLC45A4, SLCO4C1, SLITRK1, SOX15, SOX2, SOX21, SP140, STEAP1B, STEAP2, STK10, SURF6, SYNJ2BP, SYT2, TAF13, TASOR2,
TEAD4, TENT5B, TFAP2C, THEM6, TIMM17A, TM4SF19, TMED5, TMEM125, TMEM38A, TMEM47, TNFRSF11A, TNFRSF8, TNFSF11, TOX, TRIB3, TRIM22, TRIM6, TRNP1, TRPC6, TSEN15, TSHZ3, TXNRD1, UTF1, UXS1, ZXDB

Down-regulated or lower (250):
AFF1, DCTN2, SLC6A2, FGF8, FBN3, BMF, GLB1L2, LRRN2, NFKBIL1, DPP10, UBQLN4, DDAH2, SP5, HDAC5, FRAT1, FAM171A1, HDGF, SUMF2, TFRC, ZCCHC18, RARA, NFE2L3, RP11-475C16.1, MAML3, YPEL3,
ZNF821, PTCH1, ZNF664, FAM43A, F13A1, DERA, HNMT, GUSB, PPFIBP1, IER3, EOMES, AGO1, IL17RD, FOXP2, H3-3A, ARAP1, TKFC, IFITM1, TCAF1, AP4M1, NBR1, MSI2, MZT2A, SCG3, NODAL,
ROMO1, ATP1B2, ULK2, PERP, RHOB, SCCPDH, FUZ, KDM3B, ZNF250, WDTC1, AC093838.4, NXN, LRAT, SH3BP2, RALGDS, SNHG32, JUP, MSANTD3-TMEFF1, SPRY2, SMAD6, CASTOR3P, NATD1, ARL6IP1, PMEPA1, STARD8,
CANT1, ZSWIM4, PDCD4, RNF24, CCDC40, WNT3, TSPAN31, PHF10, NARF, CRIPTO3, TOMM34, DCLK1, BCL2L11, NANOG, PBXIP1, FBF1, PINK1, SPINK5, MRE11, IQGAP3, MCF2L, TLE4, ACVR1B, COMMD4, RAB11FIP3,
SMAD7, NPM3, ZHX2, ETS2, C2orf72, WBP1, SLC35G1, ARID5A, KLHDC2, PLEKHG6, TLN2, KCTD2, CLSTN3, GTF2IP4, CBX7, ITGB5, RNF215, CHFR, PLAGL1, ADD1, TCP11L2, BAIAP3, ARL4C, SHISAL2B, RAB4B-EGLN2,
RET, ZIC2, RNF19A, RING1, AKR7A2, FGF10, FOXQ1, CREB3L4, BPNT2, RNF187, SLC44A2, STAT5B, DNAJB12, FAM3A, GTF2IP1, PTPN21, SELENOP, CDC14B, SOX4, MPP2, RETREG2, WDR86, MYC, MSI1, NBPF20,
NANOGP8, PHLDB2, MMP2, XKRX, GCNT1, LEFTY2, ZNF823, ABHD17B, FAM234A, TTLL7, NDRG2, ZNF704, ID2, ETV3, MYORG, ERBB2, FRZB, USP22, AKAP13, COL9A2, LEFTY1, EPHX3, PSMB4, COCH, RAB24,
BMPR2, ZNF627, AMER1, CUL7, TMEM39B, CD40, RP11-134F2.7, RNF122, TMEM106B, ZNF432, RBP4, GLMP, HEBP2, LMBR1L, LAPTM4A, NFATC2, MAP3K3, HNRNPA1, PITX2, ZNF76, SMURF1, NUMA1, TMEM101, SMIM14, STAG3L2,
PMAIP1, LAPTM4B, SLC35E2B, TUBB2A, LBH, BNIP3P1, IFT122, VPS51, SKIDA1, DACT1, PDK1, APCDD1, ARG2, ARFGEF3, MAU2, MAPK7, GAD1, H6PD, GET1, SLC47A1, ALDH3A2, HMGB2, TBL1XR1, CACFD1, TMEM123,
PLPP7, MARCHF8, EBF2, NOTCH3, C2CD4C, AGO4, NALF1, CH507-9B2.1, DRD1, TEAD2, MXD4, ARSG, BDKRB2, TRIOBP, ORMDL3, RP11-1035H13.3, CLIP3, LRRC3, ZNF730, USP21, KLHL4, ANOS1, CCDC177, C16orf86, NEBL
